Gene set: Silodosin_NCI-H661
Species: Homo sapiens
Database: Harmonizome dataset Tahoe Therapeutics Tahoe 100M Perturbation Atlas
Description: Silodosin perturbation in NCI-H661 cell line (Tahoe Therapeutics)
Set type: drug perturbation
Association: gene-drug perturbation associations by differential expression of gene following drug perturbation
Measurement: gene expression by RNA-seq

Increased expression (100):
HNRNPA2B1 HSP90AB1 YWHAE HNRNPU MEF2A MEMO1 MKI67 NPM1 ASCC3 PDGFC PTPN11 PPP6R3 ZNF608 ZFAND3 UBQLN1 EIF4B YES1 EEF1A1 DNAJC5 YAP1 FXR1 YWHAQ EIF4A2 POLR2B ITGB1
PSME4 RPS2 FUBP1 DCUN1D4 PRKDC SPTBN1 OLA1 QKI SEC63 DPYD BZW1 MAP3K7 GASK1B SP3 AQR YME1L1 CSRNP3 MB21D2 SENP5 SMCHD1 SKP1 ILF3 CRY1 UTRN NONO
MDM2 ZNF292 RAD23B RAD21 PGAP1 HNRNPD RPL13A COL5A2 AHCTF1 HYCC1 CAMKMT RIMS2 ROBO2 LSAMP SET RBM26 CYRIB CCNA2 SSB ZEB2 BUB1 SNRNP200 UBA6 NAMPT GLS2
SKA2 NIPBL PTPN1 ADGRG6 MARCHF6 SH3RF2 GLYR1 N4BP2 NSUN2 ZNF451 HNRNPA3 SRSF1 NFE2L1 TMEM39A USP22 FIP1L1 LARP1 STK38L PRTG VAMP7 SPAG9 LAMP2 ANKRD50 OSBPL9 PPIL4

Decreased expression (100):
VIM, COL11A1, GAPDH, CTNNA2, RPS6, ERBB4, RBMS3, PCDH9, TMSB10, MED13L, MARCKS, HSP90B1, NUCKS1, ENO1, ADGRL2, ATP5F1B, ITGAV, GPC3, RPL23, RPL35A, MDK, GNAS, RPS16, WSB1, ADGRV1,
ACTG1, CADM2, PGK1, PPP1R12A, FTL, RPS8, RAD51B, PDIA3, PEG10, PCLO, PABPC1, RERE, PARD3B, BPTF, TPT1, TRIO, SCAF11, TOP2A, SLC38A2, RPS27A, PDIA6, ANKRD33B, PFN1, ERO1A, NR2F1,
RPS19, SETD5, WASF2, USP34, SNX6, EMP1, ZFP36L1, MRPS6, CITED2, RPL30, B4GALT5, ANXA2, UBE2R2, CDH4, LIMS1, TXNRD1, PHIP, B2M, VPS13B, SPTSSA, P4HA1, TSC22D2, HS3ST5, STRN3, GOLGA4,
ZBTB20, TPD52, ISG15, NCAM2, OGA, MT2A, ENAH, FAM177A1, FN1, DYRK1A, WNK1, HMGB1, KTN1, SAMD4B, PRELID2, KMT2A, DEK, MEIS2, FST, KIF13A, SYT1, YY1, DST, HMCN1, FBXO17
